Gene list: BRD-K18059238_-666_MCF7_24.0_h_10.0_um
Species: Homo sapiens
Database: Harmonizome dataset LINCS L1000 CMAP Signatures of Differentially Expressed Genes for Small Molecules
Set type: small molecule perturbation
Association: gene-small molecule associations by differential expression of gene following small molecule perturbation
Measurement: gene expression by L1000 assay

Increased expression (37):
- TFPI2 (tissue factor pathway inhibitor 2)
- CD24 (CD24 molecule)
- IGL (immunoglobulin lambda locus)
- H2AZ2 (H2A.Z variant histone 2)
- EIF5A (eukaryotic translation initiation factor 5A)
- PLEKHM1 (pleckstrin homology and RUN domain containing M1)
- A2M (alpha-2-macroglobulin)
- IGKV1-5 (immunoglobulin kappa variable 1-5)
- STS (steroid sulfatase)
- HLA-DQA1 (major histocompatibility complex, class II, DQ alpha 1)
- CDH1 (cadherin 1)
- CAV1 (caveolin 1)
- HLA-DQB1 (major histocompatibility complex, class II, DQ beta 1)
- ORC1 (origin recognition complex subunit 1)
- NELL2 (neural EGFL like 2)
- TRIM2 (tripartite motif containing 2)
- ARNT2 (aryl hydrocarbon receptor nuclear translocator 2)
- RGCC (regulator of cell cycle)
- AZGP1 (alpha-2-glycoprotein 1, zinc-binding)
- OLFM4 (olfactomedin 4)
- CXCL13 (C-X-C motif chemokine ligand 13)
- RGS5 (regulator of G protein signaling 5)
- LPAR6 (lysophosphatidic acid receptor 6)
- CTNND1 (catenin delta 1)
- PLA2G4A (phospholipase A2 group IVA)
- HLA-DPA1 (major histocompatibility complex, class II, DP alpha 1)
- GRB7 (growth factor receptor bound protein 7)
- 1060P11.3
- SCGB1D2 (secretoglobin family 1D member 2)
- CCND2 (cyclin D2)
- CD52 (CD52 molecule)
- CD44 (CD44 molecule (IN blood group))
- JCHAIN (joining chain of multimeric IgA and IgM)
- UCP2 (uncoupling protein 2)
- CD40 (CD40 molecule)
- ARG2 (arginase 2)
- IGHM (immunoglobulin heavy constant mu)

Decreased expression (23):
- SFN (stratifin)
- ATP2B1 (ATPase plasma membrane Ca2+ transporting 1)
- PLTP (phospholipid transfer protein)
- DLC1 (DLC1 Rho GTPase activating protein)
- TPSB2 (tryptase beta 2)
- EMP3 (epithelial membrane protein 3 (MAM blood group))
- NPY (neuropeptide Y)
- AK1 (adenylate kinase 1)
- RHOBTB3 (Rho related BTB domain containing 3)
- HSPA2 (heat shock protein family A (Hsp70) member 2)
- FAM107A (family with sequence similarity 107 member A)
- KANK1 (KN motif and ankyrin repeat domains 1)
- PENK (proenkephalin)
- TPSAB1 (tryptase alpha/beta 1)
- FOLR1 (folate receptor alpha)
- SERPINA3 (serpin family A member 3)
- CDK6 (cyclin dependent kinase 6)
- LTBP1 (latent transforming growth factor beta binding protein 1)
- COCH (cochlin)
- SRC (SRC proto-oncogene, non-receptor tyrosine kinase)
- F13A1 (coagulation factor XIII A chain)
- SLC26A2 (solute carrier family 26 member 2)
- DKK1 (dickkopf Wnt signaling pathway inhibitor 1)
